CDK11B knockdown 96h MCF7
Homo sapiens, Enrichr library L1000 Kinase and GPCR Perturbations

Set type: genes differentially expressed after knockdown, knockout, mutation or overexpression of the named gene
Resource: https://clue.io/

Up-regulated or higher (300):
SPAM1, BAZ2B, ABHD18, LOC100507009, DUSP4, SHC3, SIK3, TMUB2, RSPH6A, CCNL1, CDC14B, ZNF480, ARFIP1, PARP8, PSRC1, COX10, LOC100130741, PSAP, DIP2A, PPP1R12A, DRD2, DHODH, COPE, SLC25A28, TACR2,
AMELX, KPNA5, HECW1, ABL2, CDKN1B, CHST5, WNT3, GJA9, DRD3, HDLBP, ARFGEF2, BCAP29, MYO15A, UNC45A, ATP6AP2, CACNG2, RNF17, PGF, CNTNAP3B, HRC, UNC119, AAGAB, GNAL, TP53AIP1, NUCB2,
ZNF518A, SEPTIN4, LY6G6E, PLAC1, UCP1, OR52A1, KRTAP1-3, ICOSLG, CHRND, SHCBP1L, USP7, EXOC5, TRPC6, ZNF157, RPL35A, MAU2, SLC35E1, PCDHA6, PUM2, ANKRD11, CNNM2, KCNG2, GPR39, CCDC40, SMIM7,
DDIT3, BCL2L11, INSL5, BRF2, AREL1, COA1, LRP5L, PLEKHG3, AVPR1B, CCZ1B, POPDC3, VPS53, PNMT, COL13A1, ZBTB7A, ARHGEF5, ACKR3, FAM106A, TLX3, CSNK2A1, TRPM6, AVPR1A, CYP17A1, PLEKHG6, MBTD1,
PICALM, RAB35, WDR26, REPS1, FRMPD1, ECD, VGLL3, STYXL1, EPHA5, HOXD12, RAG1, GATAD1, TRBV10-2, FAM224A, HLA-DOA, BLVRB, RB1CC1, DHRS7, TAC3, E2F3, RNF43, TCAF1, APOBEC1, HTN3, SLC4A1AP,
LIN7A, FRMPD4, RPH3A, RPL23AP7, CFAP46, RCOR3, OR7E24, BTNL3, PFDN6, ASMTL-AS1, DDX17, SH3PXD2A, RAD17, BCO1, ALX4, ADCYAP1R1, KCNE1, GH2, DCAF13, SMC5, SPRY4, RBBP9, KCNA4, WDR7, IRGC,
MLLT10, GFOD1, BTRC, HOXB8, MMP27, DUSP13B, CHRNA4, AKAP8L, SNTG2, C10orf88, ERCC8, KLF12, PRDM4, DAPP1, GCLC, KIF25, CRELD1, TRIM10, MBD1, ALDH1L1, SMIM14, FAM182A, TIMM8A, WNK1, GGTLC2,
ZNF576, DDB1, ST8SIA3, ABCA6, HDAC11, DNAJC28, SDHD, COL19A1, KCNK2, TTBK2, KIAA1654, ITGA7, FGFR1, SNCA, EN1, NDUFB7, DCTN4, FBXO22, LOC157562, GAK, STARD5, TNXB, NEUROG2, DOC2A, M6PR,
NECAB2, TULP4, HEPH, NUMB, NAG18, SLC28A2, PDPN, NPY6RP, PTPRT, IFNA16, KCNV1, PHC3, PHF21A, CD55, MYEF2, GNL3LP1, GSPT1, MRPS15, OR7E156P, TCF12, CYP19A1, LOC730227, C3orf36, LZTS1, SCCPDH,
NFX1, GTF2H3, MTAP, ACKR5, ARHGAP12, BRINP2, TRAV8-3, KCNH2, IL6, WDR45B, TAS2R9, IKZF5, HRH2, PPP2R5A, PLAUR, SSH1, KCNJ6, RPL7, GSDMB, KLHDC10, CHP2, MED18, TP53BP1, CEP350, ADD2,
CNMD, CD300A, EXOSC1, SEMA6A, PLEKHA1, MCTP1, KLHL21, VPS45, DHX29, PI4KB, AVPI1, XIAP, PROP1, EEF1G, SP3P, CTAGE9, ACOT11, FLAD1, SRI, VAMP7, LINC03124, MAGIX, FOXH1, AGPAT4, CA4,
XRCC6, MRPS11, ZDHHC17, CSF3, FRYL, SNRNP27, PPWD1, F9, STK10, STIP1, LUC7L2, ITGAM, HES2, NEURL1, KRTAP9-9, DMXL2, TMEM156, OR2B6, CHPF, TFB1M, SLC49A3, BTG4, QSER1, TRIM15, PDHX

Down-regulated or lower (300):
ABCB6, ACTR1B, ADAP1, ADCY3, ADCY7, ADGRF1, AGAP2, AGMAT, AIF1, AIRE, AKAP7, ALS2CL, ANGPTL7, APPBP2, ARFRP1, ARHGEF3, ARMC8, ASF1B, ATF6B, ATIC, B3GAT3, BACE2, BFSP2, BMP1, BRCA2,
BTBD2, BUB1, C1orf159, CA5A, CACNA1B, CALM2, CAMK2A, CARM1, CBFB, CCAR2, CDC25A, CDC6, CDCA3, CDK7, CDKN2D, CELA3A, CENPO, CEP250, CHAF1A, CLCN5, CLN5, CLN6, CNOT1, CNTNAP1, COL2A1,
COL9A1, COX11, COX4I1, CPSF6, CRACDL, CRNKL1, CRYGC, CUL4B, CYP20A1, CYP2D6, DARS2, DGCR5, DGCR8, DGKQ, DHFR, DHRS12, DLX6, DNPEP, DNTT, DOHH, DPYSL4, DSCC1, DUSP3, E2F8, EGLN1,
ELK4, ELP6, EML3, EPM2AIP1, EPO, ETFB, F2RL3, FAAP100, FAM86C1P, FANCA, FBXL8, FEV, FOXB1, FOXP3, FOXRED2, FSTL4, FZR1, GABARAPL3, GALK1, GAMT, GDAP1L1, GFM1, GFRA2, GGA2, GLE1,
GLP2R, GLRX2, GMFG, GMIP, GNAS, GNAT1, GOLGA1, GPATCH4, GSDMD, GTF2A1, H2BC13, HDAC3, HMGA2, HNRNPUL2, HOXD10, HS3ST3B1, HSD17B1, ICAM5, IFT22, IL3RA, IPPK, ITGAE, JADE1, KHDRBS1, KIF11,
KIF15, KIF4A, KNOP1, L2HGDH, LIN7B, LRRC3, LTA, LTBP3, LTC4S, MALT1, MAP7D3, MASP1, MAST1, MATK, MBD3, MCM3AP-AS1, MCMBP, MEAK7, MED16, MEIS3P1, METTL2B, MEX3D, MGAT2, MIA2, MIR600HG,
MLST8, MRM1, MVB12B, MXD3, MYBBP1A, MYCBP, MYH3, NACAD, NCAPH2, NDUFA2, NHLH2, NOL4, NOL9, NPDC1, NPEPL1, NR2C1, NUP85, NYX, OPRD1, P2RX3, PACSIN3, PAIP1, PAOX, PARD6A, PAX2,
PBOV1, PCBP1, PCCB, PCDHA10, PCDHA3, PCID2, PCIF1, PCM1, PCYT1B, PDHB, PFAS, PHF10, PHF7, PIGH, PIP4K2B, PLEKHM2, PLXNB3, POLA1, POLA2, POLD1, POLR2D, POMT1, POMZP3, POU3F3, PPFIA4,
PPIL6, PPP2R3C, PPP4C, PRKCA, PRMT8, PRSS3, PRX, PSPN, PTGER4, PTGES2, PTPRN, PTPRS, RABIF, RBM15B, RBMY2FP, RBX1, RCE1, RNF126, RNF216, RPL32, RTEL1, RWDD2B, S100A13, SAA3P, SARDH,
SC5D, SCML1, SEPTIN11, SGCA, SGF29, SH2D1A, SIGLEC8, SIX5, SIX6, SKP2, SLC24A1, SLC2A9, SLC38A12, SLC52A2, SLC5A2, SLC6A2, SLC6A20, SLC9A8, SMARCD2, SNAPC5, SNTB1, SNTB2, SOD1, SPAG5, SPHK2,
SPTAN1, SRC, SSTR4, STARD3, STMN4, SUMO1, TBC1D13, TBC1D31, TELO2, THRA, THYN1, TIAL1, TIMELESS, TLE5, TMEM106C, TMEM121, TMEM184C, TMEM222, TNFAIP1, TOP3A, TOR1AIP1, TOR4A, TRIB2, TRIM24, TSPAN14,
TUG1, TYW2, UBE2C, URB1, UTP6, VAPB, WDR4, WDR55, WDR70, WNT16, WNT8B, WTAP, WWC3, YBX1, YBX2, YIF1B, YY2, ZBTB48, ZNF33B, ZNF37BP, ZNF510, ZNF639, ZNF646, ZNF771, ZSWIM1
